Organism: Homo sapiens
Source: Enrichr library LINCS L1000 Chem Pert
Set type: genes differentially expressed after treatment with a drug or compound
Resource: https://clue.io/

Up-regulated or higher (25):
ABI2, APOE, ATP6V0E1, ATRAID, CASKIN2, CCDC144A, CEP164, CFAP68, CHRM3, CPNE3, CUL4B, CYP39A1, EGFR, GBP2, GNAT1, HEXIM1, IFNAR1, KNG1, MKNK1, NRF1, PKIG, PLS1, PWP1, STK17A, XBP1

Down-regulated or lower (76):
ACOT13, AGL, ANKRD27, AOX1, APAF1, APBA1, APC2, ARHGAP28, ARHGDIB, ARHGEF10, ARHGEF40, ARMC8, ASB1, ATM, ATP2B1, ATP5MJ, BAD, BCAT1, BCKDHB, BMP10, BTN3A1, CA12, CAMK2B, CAV1, CD47,
CD84, CD86, CDC14B, CDH18, CDKL5, CENPA, CEP135, CHIC2, CLDN15, CLDN9, COL5A1, CREBL2, DAXX, DEGS1, DPT, EGFR, EIF4G1, ELMO1, ENPP1, FERMT2, FRAT2, FTSJ1, FUBP1, GMDS, GMIP,
GPATCH3, GPR25, GRK3, GSTA1, GTF2A1, GUCA2B, HGF, HLA-DRA, HNRNPC, HROB, ITGA2B, ITGB5, LSR, LYRM1, ME2, MYL9, NENF, OXCT1, PRUNE1, PSME2, PSMG1, RPN1, STAT5B, TFDP1, TIMM17B,
WASF3

Set: CPC006 VCAP 6H-gemcitabine-0.08
